Gene set: Msi1 Cd44 Impairing Mirna-Dependent GSE159740 1
Species: Homo sapiens
Database: Enrichr library RNAseq Automatic GEO Signatures Human
Study: GSE159740
Set type: genes differentially expressed between conditions of a GEO RNA-seq study

Up-regulated or higher (250):
AARSD1, ABHD4, AC010970.2, ACAD8, ACHE, ADAMTS16, ADGRG1, AKR1C3, ALDH3A1, AMER1, ANKFN1, ANKRD30BL, APC2, AQP4, ARHGAP44, ATOH8, ATP6AP1, BAMBI, BCO1, BLVRB, BMERB1, BTG2, BTN3A1, BTN3A2, BTN3A3,
C17orf58, C1QTNF1, C1QTNF6, C1S, C6orf120, CA12, CAMKK1, CAMKV, CAPS, CASP4, CASP8, CAT, CCDC9B, CCNG1, CD74, CD83, CDKN1A, CEBPD, CIITA, CLDN12, CMKLR2, CMTM3, COA4, COL17A1, COL4A6,
COL5A2, COLEC12, COTL1, CP, CPOX, CRYAB, CTNND2, CTSC, CUL7, CXXC5, DAB2IP, DAPK1, DDIT4, DDN, DDOST, DDRGK1, DECR1, DIXDC1, DNAAF9, DNAJC12, DPY19L1, DUS3L, EBPL, EEF1B2, EFEMP1,
EFNA1, EFTUD2, ELMOD1, ELN, EMP3, EOMES, EPHA3, ETS1, FADD, FAM110B, FAM187A, FAM3C, FAM3C2P, FAM78B, FBL, FBN1, FGF11, FGFRL1, FHL2, FOSL1, FSTL1, GABRQ, GBP2, GCSHP5, GDPD2,
GFAP, GFPT2, GLIPR1, GMIP, GPER1, GRAMD1B, HAS3, HEXIM1, HHIP, HHIPL2, HIPK3, HLA-DPA1, HLA-DRA, HLA-DRB1, HNMT, HRH1, HSD17B10, ID1, IER5L, IFI35, IGFBP5, IGFBP6, IKBKE, IL6R, IRF2BP2,
ITGB1P1, KCND1, KCNN4, KIAA0513, KIAA0930, KIRREL3, KRI1, LCTL, LGR6, LIF, LRATD1, LRRC17, LYSMD1, MAN1C1, MAPK10, MEF2C, MMP17, MRO, MRPL30, MRPS14, MSTN, MTHFD1, MYCN, MYOCD, MYZAP,
NCEH1, NDRG4, NDUFS2, NECTIN1, NEK7, NETO2, NHERF1, NME1, NRP2, PALM3, PBX2, PCDHB14, PCDHB9, PCOLCE2, PDE2A, PDGFA, PDGFD, PDIA5, PDZD11, PGM2L1, PIK3IP1, PLAT, PLEKHA6, PLPP2, PNRC1,
PODXL, POLR3E, POLR3G, POMP, PPP1R1B, PREX1, PROCR, PSMB5, PSMC1P1, PSRC1, PTK7, PTRHD1, RAB29, RABEPK, RAP2B, RARA, RASA4, RCAN2, RFX5, RHPN2, RNASEL, RND2, ROM1, RPS9, SAT1,
SCG5, SCN3A, SCPEP1, SELL, SERPINB8, SERTAD1, SESN2, SFMBT2, SFXN3, SFXN5, SH2B2, SH2B3, SLC16A9, SLC26A9, SLC43A2, SLC47A2, SLC50A1, SLC6A11, SLCO5A1, SMAD6, SNHG32, SNRNP27, SORBS1, SOX18, SRPX2,
STX1A, SULF2, SUOX, SUSD4, TAP2, TCIM, TGFB3, TGFBR2, THY1, TMC7, TMED5, TMEM123, TMEM158, TNFRSF12A, TNPO2, TOB1, TOX2, TP53I3, TRIM16L, TRO, TSPYL2, TUBA4A, VLDLR, VPS25, WSB2

Down-regulated or lower (250):
GTF2F2, TMED2, MAP3K3, ZDHHC6, WRNIP1, FN3KRP, PBX3, PHETA1, FBRS, TLCD3A, EIF4G2, STX2, MLLT1, TMEM175, NIPSNAP3A, MAPK8IP2, GCNT2, BEX1, TSPAN31, UHRF1, ACTR3B, SMIM10L2A, TMEM129, MCM4, MALT1,
SFXN2, TCF19, CELF2, FABP7, LRRK1, TRIM9, CHAF1A, GM2A, CBX6, KITLG, PLXNC1, MEGF10, DAAM1, SLC6A8, WASF2, DGCR5, GUSB, JPH1, CDCA5, U2AF2, C11orf96, DLX5, AGPAT3, SLC25A10, URM1,
EAF1, SEPTIN5, CA8, NCK2, SLC20A1, TRIM8, ATAD2, DPYSL3, ATP9A, KIF3B, ARL10, BPNT2, PEG10, VANGL2, SMARCD3, DHRS1, ARL6IP5, LSM14B, NPTN, ENPP5, DSP, LRRN2, SEPTIN11, STARD7, TOR1B,
SMC1A, NRBP2, PCYOX1, DESI1, FBLN7, SP8, AL135787.1, TNFAIP1, SPRING1, PIM1, P4HTM, MAPKAPK2, SAMD4B, MPP1, CMIP, AMBN, SFRP4, ABHD14B, OIP5, BRIP1, AIDA, CPLX1, FAM171B, KPNA1, TPP1,
PSMC3IP, ASPNAT, CDC6, DCAF12, MTMR9, CHSY1, CFAP20, VWA5B2, SNRNP25, ST6GALNAC6, UBE3C, DLX1, SKP2, BRI3BP, PAQR4, FAM234A, S100PBP, WWP2, CLIC4, YWHAQ, DTL, LRRN1, TXNRD1, HCN3, CTNNA2,
TOP2B, NATD1, TFRC, CNNM4, FGFR1, MCM6, ATF6, CCDC85C, CHST10, PKP2, EHD3, PDS5A, CERK, ZNF395, CTSF, SLC25A1, CHMP3, PDZD4, TPM1, H2AX, HDGF, CTIF, FZD5, SERTAD4, RAPH1,
CCNY, SYT4, UBN1, FAM168A, MAPK1, DCLK2, EEIG1, CENPK, USP46, MCL1, TBC1D13, SLC37A4, PAK4, NR2E1, HIPK1, CREB3L2, NUDT1, HDAC9, POM121C, WDTC1, GINS2, MAZ, IL13RA1, ANKRD34B, XYLT1,
MMP15, UBE2G2, SEZ6L, E2F1, VAMP2, CABLES2, FANCC, ANKRD1, PIK3R2, DNER, SEZ6, GAS2L1, FYN, GPC4, SH3GL1, ATF6B, MMRN1, CDC42, FAM120A, SRRM1, LLGL2, PRKCI, MTMR4, SARM1, BBS1,
STAM, CHAF1B, AKR1A1, GOLT1B, PDLIM5, SLC38A1, CEP20, LGALS12, MSH2, XPR1, MMP24, PMP22, MYORG, FRMD4B, SCG3, ANO6, MAP6, COLGALT2, GNAZ, PCDHB2, GPD2, ATPAF1, B3GAT2, CDC45, RFWD3,
NEUROG2, RAI14, DMRT3, EIF2AK3, TRIOBP, FECH, SPECC1L, SRD5A1, RNF6, CDH6, PPP1R16A, NOTCH1, ITPR3, ARHGAP33, MCM10, MSI1, MUC1, CTDSPL, MAP2K7, NEDD9, ACSS1, AP3B2, DNAJB6, DPYSL4, PSMB2
